Indacaterol
Homo sapiens, Enrichr library LINCS L1000 Chem Pert Consensus Sigs

Set type: genes differentially expressed after treatment with a drug or compound
Resource: https://maayanlab.cloud/sigcom-lincs/#/Download

Up-regulated or higher (245):
A2M, ABCG2, ACAT2, ACP5, ACTA2, ADAT1, ADD3, AHSG, ALDOC, APLP2, APOA2, APOC1, APOD, APOE, AQP1, AQP9, ASRGL1, ATF3, ATP5MC2, AZGP1, B4GALT6, BAALC, BCL2A1, CADM1, CADPS2,
CARTPT, CASP10, CAST, CCDC28A, CCNG1, CD300A, CD34, CD44, CD99, CDC20, CEBPB, CETN2, CHI3L2, CIAO3, CLEC11A, CNOT4, COBL, COCH, COL15A1, COMT, CRABP1, CRAT, CRIP1, CRIP2, CSRP1,
CST3, CTNNAL1, CXCL5, CXCL8, CYP1B1, CYP51A1, DEFB1, DHRS7, DIO2, DKK1, DLK1, DLX2, DLX5, DMBT1, DNAJA3, DNTT, DPYSL3, DRAM1, DRC9, DYRK3, E2F2, EDN3, EEF1D, EIF3D, EIF3I,
ELF5, EMP3, ERGIC3, EYA2, FABP5, FABP7, FCGBP, FGF13, FGFR3, FOXJ1, FST, FXR1, FXYD3, GABRP, GALNT7, GAS1, GLB1L2, GNAS, GPER1, GPM6B, GPNMB, GPR37, GRB7, GSTM3, HAT1,
HBB, HEY1, HIVEP2, HMBOX1, HMGCS1, HPRT1, IFI30, IFT57, IGBP1, IL13RA2, INSIG1, ITGA6, IVNS1ABP, KCNS3, KDM3A, KRT19, KYNU, LAMC1, LAMP3, LDLR, LGALS1, LMO3, LTF, LXN, LY75,
LYZ, MAGEA3, MAGEA6, MAP7, MARCO, MCAM, MDK, MELK, METTL5, MFHAS1, MIA, MID1IP1, MLF1, MMP12, MMP7, MMP9, MRPS16, MSMO1, MYBL1, MYO1B, NDRG2, NETO2, NFIB, NME4, NMI,
NRIP3, NRN1, NSDHL, NT5E, NTRK2, NUDT11, NUSAP1, OAT, OLFM4, OPHN1, OSER1, PADI2, PBK, PCDH9, PDLIM4, PIP, PIP5K1B, PLK1, PLP1, PLTP, PPIH, PPM1H, PPOX, PPP3CA, PROM1,
PRPS2, PSCA, PXMP2, QPCT, RAB13, RARRES1, REG3A, RELN, RFC5, RNH1, ROBO1, ROPN1B, RPS26, S100A8, S100A9, S100B, SAT1, SCD, SCGB1A1, SCRG1, SERPINA1, SERPINA3, SFRP1, SH3BGRL, SLC22A4,
SLC25A13, SLC25A14, SLC25A6, SLC5A6, SLC6A14, SLCO3A1, SORL1, SOX10, SOX9, SPA17, SPARC, SPP1, SPR, SQLE, SRC, SSBP2, ST18, STEAP3, SYNM, TACSTD2, TBC1D15, TBX3, TCIM, TENT5A, TFPI,
TGFBI, TM4SF1, TMEM231, TMSB15A, TPBG, TPPP3, TRIM29, TRIM9, TRMT2B, TSC22D1, TTR, TUBB6, UBE2B, UBQLN2, VPS28, VWA5A, WDTC1, WWOX, ZBTB18, ZFP36L2

Down-regulated or lower (245):
TLR4, CALR, UGT2B17, CDV3, STC2, ANKRD12, PRKAR2B, TPP1, FCER1A, TNNC1, TLN1, KMT5B, ARPP19, CILP, PAFAH1B1, DLD, CLIC5, CHAC1, SGPP1, PNMA2, LGR4, KCTD12, PDZD2, CXCL9, ZBTB38,
PITX1, RALA, AMOTL2, CYCS, NOTCH2NLA, EVI5, NAT1, GAB2, NELL2, DAB2, CRYAB, RHOD, DSP, TNNT1, P3H2, CLEC2B, IL32, DSE, FUT8, IGF1, PCNA, ATP6V1D, AMDHD2, SPON1, TOR1A,
MGAT2, VCAM1, CAPN2, ALDH3A2, PTGER3, ACTC1, TXNDC9, TGFBR2, PCCB, SLC38A1, PDGFD, GBP1, CYBB, SPOCK2, GZMH, CREB1, CLTB, SCNN1A, NOTCH2, AKR1C3, ACAA2, STON1, GJA1, NECTIN3, F3,
SIRT3, SLC27A2, WT1, AP5M1, RALGAPA1, JUP, RAI2, SLFN12, UCP2, CALD1, COL4A3, PAPSS2, HOXB6, TPI1, PLEKHM1, TMPRSS3, LGALS2, SGMS1, CHST15, USP7, IFIT1, GATA6, GASK1B, PIEZO2, NREP,
NR4A2, HERC1, MED1, TMEM260, EPB41L3, PKP2, CD3D, AKTIP, LGALS8, RARRES2, SMAD7, SLC25A24, GIMAP4, CDH6, CCR2, ABLIM3, MAMLD1, IL18, BRD4, EMX2, PGAM1, STX3, ZFPM2, AKR1C2, HMGCS2,
LSM1, COL5A1, AAMDC, TFF1, DKK2, SULT1C2, MAP2K1, PDLIM5, PSTPIP2, MCL1, CCND1, HCFC1R1, RCAN2, LAMB1, MYOF, LPCAT1, ABCA1, GALNT10, CXCL11, LTB, KLHL41, ZNF91, CCR5, PLA2G2A, MLLT11,
TSPAN12, KIAA0232, SEPHS2, BCHE, TRIO, LAMA3, KIF5B, RNF115, ADGRF5, CDS2, NOP56, VPS4B, TAX1BP3, BST2, MXRA5, CA3, POSTN, RHOF, FBLN5, GPX3, DIPK1A, PPFIA1, SS18, CD40, USP47,
SRD5A1, STARD7, SEL1L3, CKM, BHMT2, JCHAIN, LASP1, AKR1C1, THBS1, LAP3, PTGIS, SAMSN1, PDXDC1, RRBP1, UBE2D1, FNBP1L, NOX4, F2R, CAMK2N1, FAM13B, GPR137B, TNS3, SMAD6, ABCG1, EPS8L2,
PPP2R5E, RRAS2, TM7SF3, ABAT, TEK, ABCC10, IRF8, OSBPL10, PNN, CCND2, PHACTR2, CD8A, AKAP12, SGCB, SLC7A5, TTN, COL6A3, ALG8, PDGFRA, NVL, GAPDH, GZMK, ENPEP, RFTN1, NRP1,
SLC12A8, ACSL1, COBLL1, ESR1, ITSN1, DDR2, TBXAS1, HLA-DQA1, GZMA, PLSCR3, SLIT2, CTBP2, ZNF518A, ENC1, EIF4G3, STK38, MAPKAPK2, AMIGO2, CPT1A, CAP2
